Organism: Homo sapiens
Source: Enrichr library LINCS L1000 Chem Pert
Set type: genes differentially expressed after treatment with a drug or compound
Resource: https://clue.io/

Up-regulated or higher (44):
- CHAC1 (ChaC glutathione specific gamma-glutamylcyclotransferase 1)
- BAG3 (BAG cochaperone 3)
- DDIT4 (DNA damage inducible transcript 4)
- IQGAP2 (IQ motif containing GTPase activating protein 2)
- ATF3 (activating transcription factor 3)
- DDIT3 (DNA damage inducible transcript 3)
- DNAJB1 (DnaJ heat shock protein family (Hsp40) member B1)
- RGS1 (regulator of G protein signaling 1)
- HSPD1 (heat shock protein family D (Hsp60) member 1)
- JCHAIN (joining chain of multimeric IgA and IgM)
- TUBB2A (tubulin beta 2A class IIa)
- CFB (complement factor B)
- FAS (Fas cell surface death receptor)
- DNAJB2 (DnaJ heat shock protein family (Hsp40) member B2)
- COQ8A (coenzyme Q8A)
- ZBTB18 (zinc finger and BTB domain containing 18)
- BCHE (butyrylcholinesterase)
- HMOX1 (heme oxygenase 1)
- RGS2 (regulator of G protein signaling 2)
- IGKV1-5 (immunoglobulin kappa variable 1-5)
- SYT1 (synaptotagmin 1)
- MLPH (melanophilin)
- SPP1 (secreted phosphoprotein 1)
- ATP6V0E2 (ATPase H+ transporting V0 subunit e2)
- SPR (sepiapterin reductase)
- PTGS2 (prostaglandin-endoperoxide synthase 2)
- HSPH1 (heat shock protein family H (Hsp110) member 1)
- PTP4A3 (protein tyrosine phosphatase 4A3)
- NRIP1 (nuclear receptor interacting protein 1)
- CD69 (CD69 molecule)
- HERPUD1 (homocysteine inducible ER protein with ubiquitin like domain 1)
- HSPA6 (heat shock protein family A (Hsp70) member 6)
- WARS1 (tryptophanyl-tRNA synthetase 1)
- RHOB (ras homolog family member B)
- ITM2A (integral membrane protein 2A)
- A2M (alpha-2-macroglobulin)
- DNAJA1 (DnaJ heat shock protein family (Hsp40) member A1)
- LY96 (lymphocyte antigen 96)
- FABP4 (fatty acid binding protein 4)
- ME1 (malic enzyme 1)
- GATA3 (GATA binding protein 3)
- HSPA8 (heat shock protein family A (Hsp70) member 8)
- CLEC2B (C-type lectin domain family 2 member B)
- HSPA1A (heat shock protein family A (Hsp70) member 1A)

Down-regulated or lower (32):
ADIRF, AREG, CD24, COXFA4L2, CYB5R2, DRAM1, FNDC3B, FZD7, GALNT14, GALNT7, IER3, IGF2BP3, INAVA, KRT13, KRT23, LAMA3, NFKBIA, OSBPL10, PCNA, PGAM1, RNASE2, ROBO1, S100A12, S100A9, SH3BGRL,
STK26, TCFL5, TIPARP, TKTL1, TMX4, ZBED2, ZNF185

Gene list: LJP005 HS578T 3H-radicicol-3.33
